Organism: Homo sapiens
Source: Harmonizome dataset CMAP Signatures of Differentially Expressed Genes for Small Molecules
Set type: small molecule perturbation
Association: gene-small molecule associations by differential expression of gene following small molecule perturbation
Measurement: gene expression by microarray

Increased expression (100):
- CEBPG (CCAAT enhancer binding protein gamma)
- AQP4 (aquaporin 4)
- TXNIP (thioredoxin interacting protein)
- HSPG2 (heparan sulfate proteoglycan 2)
- VAC14 (VAC14 component of PIKFYVE complex)
- FGF2 (fibroblast growth factor 2)
- ATF3 (activating transcription factor 3)
- PPP3R1 (protein phosphatase 3 regulatory subunit B, alpha)
- ZYX (zyxin)
- DICER1 (dicer 1, ribonuclease III)
- CA4 (carbonic anhydrase 4)
- CHAC1 (ChaC glutathione specific gamma-glutamylcyclotransferase 1)
- MED6 (mediator complex subunit 6)
- RRH (retinal pigment epithelium-derived rhodopsin homolog)
- HSPA13 (heat shock protein family A (Hsp70) member 13)
- MDM2 (MDM2 proto-oncogene)
- TRIB3 (tribbles pseudokinase 3)
- GLS (glutaminase)
- SP100 (SP100 nuclear body protein)
- GLP1R (glucagon like peptide 1 receptor)
- MYOF (myoferlin)
- ATF6B (activating transcription factor 6 beta)
- TAOK2 (TAO kinase 2)
- BORCS6 (BLOC-1 related complex subunit 6)
- EGR1 (early growth response 1)
- FAM30A (family with sequence similarity 30 member A)
- DDIT3 (DNA damage inducible transcript 3)
- TCP10L (t-complex 10 like)
- ISG20 (interferon stimulated exonuclease gene 20)
- RSL1D1 (ribosomal L1 domain containing 1)
- GADD45A (growth arrest and DNA damage inducible alpha)
- NUMA1 (nuclear mitotic apparatus protein 1)
- GLG1 (golgi glycoprotein 1)
- TMEM53 (transmembrane protein 53)
- PGAP1 (post-GPI attachment to proteins inositol deacylase 1)
- TAFAZZIN (tafazzin, phospholipid-lysophospholipid transacylase)
- MAOA (monoamine oxidase A)
- TMT1A (thiol methyltransferase 1A)
- MYF5 (myogenic factor 5)
- DDIT4 (DNA damage inducible transcript 4)
- RBM34 (RNA binding motif protein 34)
- COL5A1 (collagen type V alpha 1 chain)
- CLBA1 (clathrin binding box of aftiphilin containing 1)
- NACA (nascent polypeptide associated complex subunit alpha)
- ZRSR2P1 (ZRSR2 pseudogene 1)
- DNAJB9 (DnaJ heat shock protein family (Hsp40) member B9)
- FOXH1 (forkhead box H1)
- HOXC8 (homeobox C8)
- MKRN1 (makorin ring finger protein 1)
- SPTAN1 (spectrin alpha, non-erythrocytic 1)
- ALDH1L1 (aldehyde dehydrogenase 1 family member L1)
- RPS4Y1 (ribosomal protein S4 Y-linked 1)
- VEGFA (vascular endothelial growth factor A)
- BLZF1 (basic leucine zipper nuclear factor 1)
- TNFRSF10B (TNF receptor superfamily member 10b)
- MPZ (myelin protein zero)
- GLRA1 (glycine receptor alpha 1)
- FLI1 (Fli-1 proto-oncogene, ETS transcription factor)
- CD3D (CD3 delta subunit of T-cell receptor complex)
- N4BP2L2 (NEDD4 binding protein 2 like 2)
- BTG2 (BTG anti-proliferation factor 2)
- PRO2964
- RBM48 (RNA binding motif protein 48)
- COBLL1 (cordon-bleu WH2 repeat protein like 1)
- ZFP64 (ZFP64 zinc finger protein)
- POMT2 (protein O-mannosyltransferase 2)
- NUPR1 (nuclear protein 1, transcriptional regulator)
- SNAPC5 (small nuclear RNA activating complex polypeptide 5)
- OAS2 (2'-5'-oligoadenylate synthetase 2)
- ZMIZ2 (zinc finger MIZ-type containing 2)
- INHBA (inhibin subunit beta A)
- MTA1 (metastasis associated 1)
- FGD1 (FYVE, RhoGEF and PH domain containing 1)
- CSF1 (colony stimulating factor 1)
- LIF (LIF interleukin 6 family cytokine)
- KANSL1L (KAT8 regulatory NSL complex subunit 1 like)
- APLP1 (amyloid beta precursor like protein 1)
- FLJ11292
- H2BC21 (H2B clustered histone 21)
- SLC7A11 (solute carrier family 7 member 11)
- HNF4A (hepatocyte nuclear factor 4 alpha)
- PTPRU (protein tyrosine phosphatase receptor type U)
- GPR87 (G protein-coupled receptor 87)
- AIRE (autoimmune regulator)
- MRTFA (myocardin related transcription factor A)
- TFAP4 (transcription factor AP-4)
- HBS1L (HBS1 like translational GTPase)
- MARS1 (methionyl-tRNA synthetase 1)
- HEMK1 (HemK methyltransferase 1, mitochondrial release factors N(5)-glutamine)
- KDM4C (lysine demethylase 4C)
- ZNF337 (zinc finger protein 337)
- ETV6 (ETS variant transcription factor 6)
- HERPUD1 (homocysteine inducible ER protein with ubiquitin like domain 1)
- ZSCAN31 (zinc finger and SCAN domain containing 31)
- KLHL20 (kelch like family member 20)
- CDKN1A (cyclin dependent kinase inhibitor 1A)
- ZC3H13 (zinc finger CCCH-type containing 13)
- ABCB8 (ATP binding cassette subfamily B member 8)
- NR4A1 (nuclear receptor subfamily 4 group A member 1)
- ZNF3 (zinc finger protein 3)

Decreased expression (99):
ABHD3, ACAP2, AP3M2, ARHGAP11A, ASPM, ATP11B, B3GNT2, BARD1, BCORL1, BRINP3, BRIP1, C10orf88, C2CD2, C6orf47, CCNE2, CEBPA, CENPE, CENPI, CENPQ, CHMP7, CKAP2, CLDND1, CSTF3, CTDP1, CUL1,
DBR1, DEPDC1, DLGAP5, DNAJA1, E2F8, EGLN3, ERN2, EXO1, EXOSC9, FA2H, FASTKD1, FBXL6, HSPA1A, HSPA2, INSIG2, IPO13, KIF11, KIF14, KIF16B, KIF23, LRCH3, MAP3K20, MAP3K4, MAP4K3, MED15,
METTL4, MSH2, MTRF1, MYBL1, NCAM2, NCAPH, NDC80, NEDD4, NOC3L, NPIPB15, OSBPL11, P2RY2, PIK3C2B, PLEKHA5, PMM1, POP1, PPIP5K1, PPIP5K2, PPT2, RBL1, RFWD3, RIBC2, RNF19A, ROBO1, RPAP3,
RPL13P5, SALL2, SGK1, SGPP1, SLC25A12, SMC3, SMTN, SPDL1, STIMATE, TBC1D31, TBL1XR1, TEFM, TGFBRAP1, TIPRL, TPST2, TRMT1L, VAV1, WDR44, XYLT2, ZC3H3, ZCCHC2, ZDHHC18, ZMYM3, ZNF573

Gene set: thioguanosine-2619
